# TRIM61

Organism: Homo sapiens
Source: CM4AI KOLF21J CRISPRi Gene Perturbation Atlas, Harmonizome

Up-regulated genes (253):
ABCA9, ABCB11, ADCY4, ADH1A, ADK, AGAP2, AHSG, AMDHD2, AMN, ANXA1, AOC3, APOL1, ARAP3, ARF3, ARHGAP36, ART4, ASPDH, ATG16L1, B3GNT8, BCL2L15, BOD1L2, BTNL2, C22orf31, C2orf66, C3orf80,
C8orf74, CA7, CATSPERT, CCNI2, CD27, CD300A, CDHR5, CERKL, CFAP299, CFHR4, CFHR5, CHRND, CHST5, CIMIP2C, CLDN9, CLEC9A, CLIC5, CNTNAP5, COL6A5, COPB1, CPHXL2, CPLX1, CSF3R, CTDSPL, CUL5,
CYP26B1, CYP2C19, DBH, DCUN1D4, DEFB1, DIRAS3, DLX2, DNAJC22, DOK7, DPRX, DPYSL3, DTHD1, DUOX2, DUSP10, DYNAP, DYNLRB2, DYTN, EDEM2, EFCAB12, EGFL6, ELSPBP1, ENTHD1, EXOC6B, FAM131C, FAM187B,
FAM90A12, FBXO15, FER1L5, FETUB, FMOD, FOXS1, FPR2, GASK1B, GATA2, GATA5, GJB3, GLYATL1B, GOLGA8K, GPNMB, GPR35, GPRC5A, GPX5, GRIA1, GRK2, GSTT2, H2BK1, HAUS6, HES3, HGFAC, HMGB4,
IFNK, IL16, IL5RA, IRGM, JAK2, JAM2, KCNK3, KCNN1, KCNV1, KL, KLHL41, KRT40, LAMB3, LCNL1, LHX2, LINC02798, LPAR5, LRCH2, LRIF1, LRRC56, LRRC59, LRTM2, MAEL, MAJIN, MAP1S,
MAP3K1, MAU2, MB, MMP20, MS4A12, MSMB, MT1A, MYBPC3, MYH6, NAP1L3, NNAT, NPFF, NR5A1, NRSN1, NUDT2, NYAP2, P2RX3, PADI1, PADI6, PAGE4, PARP9, PCDHB4, PDZD11, PECAM1, PIK3C2G,
PKD1, PKDREJ, PLA1A, PLAAT4, PNOC, POLD3, POPDC2, PPEF2, PPP6R2, PRAC1, PRB2, PRB4, PRR7, PRRX1, PRSS33, PSMD14, PTGER4, PTGS2, QNG1, RAD9A, RASGRP3, RFPL3, RGPD4, RIN1, ROM1,
RPA4, RPUSD2, RSPH14, S100A1, S100A2, SAA1, SAMD7, SBNO1, SCN3A, SCPPPQ1, SEMA4D, SERPINB7, SFTPB, SFTPD, SH2D7, SHPRH, SHROOM3, SIGLEC11, SLC10A5, SLC10A6, SLC15A5, SLC28A1, SLC2A2, SLC38A8, SLC4A1,
SLC5A9, SLC6A20, SOAT2, SOX14, SPDEF, SPMAP1, SSMEM1, STOML3, STYXL2, SUSD2, SYNJ2BP, SYT5, TAS2R19, TAS2R50, TBATA, TBCE, TBX20, TEKT5, TESK1, THBD, THSD7A, TMEM182, TMEM229B, TMPRSS11A, TNFRSF19,
TNFSF10, TNR, TOMM5, TP73, TPST1, TRAF3IP3, TRPV5, TSPAN8, TUSC3, TUT7, TYRP1, UCN, UGT2B7, USH1G, VCAM1, VWA3A, VWA7, WDR49, WDR87, WDTC1, WNT7B, YARS2, YIPF7, ZFP92, ZNF285,
ZNF354C, ZNF662, ZNF672
